CRCGN016_MCF10A.TP53.M_24H:O11
Homo sapiens, Harmonizome dataset Carcinogenome Chemical Perturbation Carcinogenicity Signatures

estrone 34.05 um perturbation at 24 h in MCF10A.TP53.M (Carcinogenome)

Set type: small molecule perturbation
Association: gene-small molecule perturbation associations by differential expression of gene following small molecule perturbation
Measurement: gene expression by L1000 assay

Increased expression (1000):
CADM1, UBQLN2, COMP, COL11A1, WIF1, GHR, ADAM9, SPIN2B, CETN3, TXNL4B, BET1, MMP2, PDGFRL, SLC25A13, NOTCH1, AIRIM, IGFBP3, NUP153, C5, SMNDC1, DNMT3A, SMURF2, EGF, RFPL2, JCHAIN,
DDN, DHRS2, MAPKAPK5, MORC3, ACTL8, TAF5L, LSP1, PTGS2, PARM1, COL14A1, HBE1, ARHGAP8, OPRK1, GUSB, CDKN2AIP, FGL1, RNF19B, OMD, CCNA1, PAK1IP1, NUP42, CSGALNACT2, FLCN, MLLT3, KRABD4,
SLC6A5, NFKBIE, CD38, SUPT3H, TERT, TBK1, TGFB3, LRRC17, SP4, CHN1, CROT, TPO, FUBP3, COL8A2, SPIN2A, HIRA, RLN2, HSD17B6, RHAG, RFPL3, CPA4, ASPN, RINT1, APOBR, HBZ,
ZNF8, STXBP3, ZNF280B, KIT, IKZF1, SCN3A, GUCY1A1, PSMA2, CLEC7A, GUCY1B1, GTF2B, EFR3B, TAF11, P2RY6, LDOC1, SLC30A4, HABP2, PIGL, KCNAB1, PLAAT4, TAF5, ACKR5, DOCK4, HPCA, TBPL1,
TBC1D15, DPYD, PLAG1, FGD2, HAT1, ZSCAN16, ERLIN2, ELMO1, ENC1, CPED1, KRT32, GPR50, VPS41, RAB21, ISLR, CERK, FCGR2B, RBM15B, PCDH17, DGKI, TIPRL, KCNMB4, HTR1E, SSX1, APOE,
OLFM4, NUDT19, SEMA4A, TDRD12, GRIN2B, TIMM8A, CRYGD, SSBP2, DGKB, TRIM24, SEM1, ITFG1, HTR2C, DNAJB9, GRM6, SEMA4C, MYO1F, SAMSN1, TPST2, TMED5, PLXNC1, ISYNA1, KLHL1, ITGA1, MMP9,
AKT3, GABRA4, ACSM3, ZNF267, CYB5R5, CTSK, USP20, FANCF, CCL2, TLR5, CFAP69, HS2ST1, DPM1, TIMP2, RALA, TG, TRIM49D2, LGMN, CD101, XIAP, ANO3, FGFR2, KRT38, CA7, NMRK1,
TSHR, SMIM41, ZNF562, H2BC3, FAM3C, NELL1, XRCC2, PRR5, CD48, CT55, STAT5A, EOLA1, FUT1, GYPB, ST3GAL5, PMFBP1, AP3M2, CYCS, LYRM1, ASGR2, ARPP21, ZNF589, SMIM40, SCPEP1, CDKN1B,
CEP15, GRK3, TAF2, ZNF586, SAP25, GALR3, IFT74, VTCN1, TMSB15C, CDC45, PKIA, HHEX, H2BC21, HILPDA, GCC2, HLA-DMA, AGR2, ADAMTSL4, RBM48, EDN1, TMEM106B, COL10A1, OARD1, BMP2K, SLC26A4,
RAD51AP1, XPNPEP3, GYPE, SLC27A6, THSD4, RHCE, GPR21, IDO1, MAMLD1, TMEM158, PMS2, CPQ, GUCY1A2, GPR6, BRS3, PLA2G7, PPM1B, CYRIB, SLC7A2, HDAC9, ITGAL, HERC6, MAGI2, GSDMB, GFI1B,
CLIC2, THY1, NID2, CSPP1, KAT2B, AGK, ZIC4, SPAM1, KCNA1, HPGDS, GPR183, DKK3, SEMG2, UBR7, IGSF6, B4GALNT1, MRPS10, DSCC1, PROX1, H2AC6, KCNMB3, HCN4, TCEAL9, RGS4, OCM2,
TRPV5, LY6G6F-LY6G6D, STYK1, KERA, ZNF124, MYO3A, CYRIA, SETD6, ADAMDEC1, PILRA, RGS16, PLAAT2, FGFR4, MYF5, HESX1, FBXO34, SSX3, SUSD4, LPA, EVI2A, TTC33, RYR2, GOLGA8F, CRHBP, DAPL1,
CXCL11, AMELY, APOH, DNAJC24, RGS10, PLA2G12A, BTG4, KLF1, RAPGEF5, H1-2, JADE3, PLEKHJ1, ZNF85, PHAF1, LIPT1, SSPN, OR2B6, ARG2, PDE1B, CLEC4A, SOX5, SSX2, ACP3, LAMTOR3, EMC10,
THBS2, WRNIP1, PDE5A, GMPR, KRT19, MS4A12, SPTA1, KCNJ4, CYP2C19, YEATS4, NANOS3, HEPH, CAPN9, OPN1SW, GTPBP2, GABRG3, ZNF26, SERPINA1, SOX2, NCDN, CNPY3-GNMT, OR2C1, MMP13, MOSPD1, RHD,
ADAMTS12, TMEM254, MINPP1, EFCAB6, NGRN, EFHD1, TTI1, SYNPO2, ERMAP, CNKSR2, ADGRL4, ZNF235, RNFT1-DT, ZNF280A, TNFSF4, BRDT, DMAP1, PRR14L, TAB1, KIF26B, ZFYVE26, PRLR, USP15, SFRP4, CDC73,
ECM2, NAP1L3, THBS3, PKDREJ, LOXL1, TRIB1, PF4V1, CST4, PPEF1, FGF7, ZNF682, FAM90A1, TRMT13, GRM5, ANGPTL2, LIMS1, RASL11B, ZNF639, NOX1, CLDN16, DNALI1, LMAN1L, SLCO3A1, HUS1, MAGEA8,
AMBP, SNAP25, THAP10, CYP7B1, ACP5, PLCL1, IL6, CDH9, EIF4E, FRZB, NGLY1, DUS4L, CMKLR1, ABCC10, OR10H3, MYL9, C4BPA, CST1, RPS6KA6, RHOBTB1, NFE2L3, FBF1, CHMP5, TMEM248, SLC15A3,
MYBL1, EMILIN2, WNT2, YPEL1, ECT2, PRKAR2B, PLS1, SUPV3L1, COLEC10, OR3A1, E2F3, SHCBP1L, ACTL6A, TMEM50A, VCAM1, CD84, PLPPR4, CDADC1, OR7C2, GOLGA8N, MAN1A1, ARL4C, ZBP1, CD40, GPRC5D,
MAD2L1, SLC5A6, BZW2, COIL, CHKB, UPK1A, ITGAX, FGA, DDAH1, ADAM23, ARHGAP6, RGS9BP, ARHGAP15, PRR7, MMP11, LYZL6, IL25, COL5A2, RFX3, SMIM7, ITIH1, B3GALT5, AIPL1, MMP27, DCSTAMP,
SAFB2, CTBS, ZNF500, CCDC47, BCL2A1, UNC13A, SPAG16, ADCY10, DYRK3, GREM1, ARL4A, KDM8, GLRX2, LNX1, MAGOHB, IL7, NMBR, NALF1, LRRC15, ATP11B, RECQL, DRD1, TM6SF1, CD160, MATN3,
CCN5, ZNF239, CD69, SLC30A10, LIFR, KISS1, RSAD2, KIN, TFDP2, BTN2A1, ZNF277, CD58, CCR9, PCLO, FAM153A, TCP10L, PROS1, PDYN, CHCHD7, IFFO1, PTCD1, STEEP1, STK38L, GRB7, DNAI4,
OR5I1, KLHL2, PDZRN3, MC3R, PRIM1, H2BC17, IFIT2, SDHAF3, G6PC2, NFATC4, MANBA, CHST4, CACNG3, ADAM2, PTPRC, TAS2R8, TRIM8, KRIT1, LRIG2, PGR, TAS2R3, ZCCHC10, KDM4C, KCNJ2, FGL2,
OR12D2, MS4A5, GATAD1, ALPK1, AASDHPPT, BTN1A1, TAL1, MAP9, C2CD2L, MFHAS1, KATNA1, CAMKV, NR3C2, ANGPTL3, PCDHB1, ACAP2, MILR1, LALBA, LECT2, ICAM4, SRY, MGAT4C, AFM, MORC4, ZCCHC8,
ATXN10, FAM76A, GRM3, CDX4, ZNF273, REXO5, SIRT1, CEACAM7, NFE2, ZNF12, PTGER2, GOLGA6B, ITGAM, THNSL1, NTRK2, OPN1MW3, PAPOLG, ZNF154, MMP23B, FAM8A1, PHYHIP, H2AP, DEPTOR, DMTF1, TAF1C,
TEDC2, ADAM18, ACADSB, RAP2C, NECAB2, DNAI7, KCTD13, CNNM1, SSX4B, STAT5B, NEU3, H2BC5, PRR15L, ANKRD46, STARD8, RTL8A, CYTIP, LRRK1, ARHGEF9, ARHGEF40, TBX6, PTK2B, ZNF34, ZNF74, ANKMY2,
LUM, CHKA, CAPZA2, FCGR2A, DUSP21, ZNF3, PYY, BMP4, PRKCI, MMUT, CCDC28A, NRGN, ELF2, ZBTB10, MOB3B, ZNF195, OR2F1, ST8SIA3, KCNV1, ZP2, MPC2, BACH2, APIP, SLC17A2, SCGB1D2,
PMCH, OGN, PAX8, CIAO3, NALF2, HGD, GABRP, PNMA8A, CCT6B, BMP8A, MTM1, SLC6A16, SCNN1D, SAGE1, TRAPPC11, TBX5, GPR65, CDK8, SLC1A6, PAH, EFHC1, TAS2R1, CDKAL1, CALCR, UFM1,
HUNK, ENTPD1, TESK1, RNF17, LSM5, POLM, TIMM17B, NCAN, CRCP, APOF, PIK3CA, VDAC3, NUAK1, RBPJL, ZNF222, CTRB2, NPHP1, PLA2G2E, CRB1, CD300A, POLI, H4C15, FZD1, LDB2, TRHR,
SERPINA7, PDCL3, PRSS23, SMC5, SLC5A4, NCF1, TAS2R16, MYLIP, SLC9A2, ZBTB44, LILRA5, ZC2HC1A, RAB33A, TULP2, MRE11, GADD45A, TRPV2, OVOL3, GPR19, KCNA3, SULF1, ZNF710, G6PC1, GLOD4, RLN1,
AMIGO2, GRIN2A, TNFAIP6, TEP1, HMGB2, JAK2, NUDT11, WDR46, FGF22, THRB, RNF44, ONECUT1, AOC2, JRKL, KRT23, PIN4, TRANK1, ZPBP, RAPGEF3, CPZ, NME8, ARID5B, ADH1A, CD2AP, DLX5,
PRAMEF12, ARHGAP5, SLC6A1, OR2B2, STK38, SNAP29, UVRAG, FSHR, ANKS1B, KIR2DL4, HINFP, CCT8L2, SHB, ZNF764, TEX11, ADCYAP1, SBDS, MRPL48, HHLA1, LAP3, GCNT4, TSBP1, UBQLN3, GNG13, HIF1A,
CTSO, PSG7, SCGB2A2, SLC4A8, KALRN, SLC28A2, CCL16, HEXB, DNAH2, MRPS18C, CSF2RB, BLNK, OR1E1, HSF4, RWDD3, KLHL3, LILRB5, TEX13B, H2BC15, PTGDR2, NFE2L2, PDHA2, CD163L1, TREML2, SLC14A2,
IAPP, CRELD2, EVI2B, TRIM52, GAGE8, B3GALT1, ANXA4, CHST7, VGLL1, APBA2, DAZL, GUCA2B, FOXE3, FRMPD4, PCDHGA9, COL11A2, RPE65, SGSM2, IFNA6, ARHGAP22, TAAR2, IKZF2, ABCB6, TTLL7, B3GALT2,
EIF5A2, RMC1, NIPSNAP3B, INSL5, AKAP5, ACVRL1, FPR1, NHERF4, EZH1, PTN, PACC1, ZNF223, PNLIPRP1, RGSL1, CCR8, CEP192, KCNA5, SLC25A17, CELA3A, RNASE6, NHERF2, TM2D1, NHLH1, VPS33B, ACTR3B,
TRIM10, KLKB1, OR2J3, MYL4, VSIG2, GPR63, BCL2L14, UNC5C, RNF13, CASP9, SPINT4, GAD2, SYN3, OR2H1, NKAPD1, GC, ADAMTS8, LAMP5, TESMIN, CNMD, SCN2A, OFD1, LMOD1, LEFTY1, MYB,
DAAM2, PLEKHM1, MEF2C, UNC50, GCA, BANP, PAGE4, TRAF6, CCDC30, DLK1, PDE10A, CA5B, NPVF, ISOC1, ITGA8, TFDP3, GATA1, OR7C1, SLC28A3, DBF4, IDS, ZNF780B, TRIM46, FCGR3B, CACNG1,
ZBTB48, CYP2C8, SYN2, CLPS, TYW2, MTMR1, GSG1, AGA, PLA2G4A, FCHO1, MICAL2, SCN8A, WASHC5, THPO, GAR1, ATG10, SLC24A4, TMPRSS5, CRBN, DDX4, TRIM45, CMAS, IFT20, CRLF2, AMPD2,
FCHSD2, MAP3K7CL, GSAP, COL15A1, LYRM9, ADAM30, ZNF174, PRND, PLSCR2, LATS1, TSPAN2, ZNF260, SORCS3, COL16A1, UBE2W, MS4A2, PTGDR, EGLN3, GJA9, TAX1BP1, PDE12, EYA3, GATA3, ZNF585B, HMGN5,
SLC25A16, TDP2, IFNW1, USP29, SP3, KLRF1, GPR32, GREB1, OR2J2, FSTL4, FAM124B, PTPRU, SPANXB1, LRIT1, CHRM5, MBL2, KHDC1L, PRDM14, RRH, CTAGE1, CHST5, METTL4, ST6GALNAC5, HSPA6, RDH14,
HAO1, CRYM, EXOC6B, SEMA3E, GSTM5, SLC66A3, GAPDHS, INTS8, RNF2, CNGA1, UBXN2B, NEDD9, CEACAM4, IFNA16, MAPK12, KYAT3, DCAF16, TAC3, LILRB4, PRDM9, GINS1, FMR1, EML3, PLEKHO1, CD86

Decreased expression (474):
ARFIP2, OXA1L, ANXA2, UQCR10, VAT1, AKT1, SDHB, ETFB, MRPS16, ECH1, HSPB1, IFRD2, NFKBIA, PUF60, PGAM4, TFDP1, CD81, KRT14, FABP5, SEC61A1, ABCF3, PFN1, MVP, GFUS, ADGRE5,
MRPS2, UBE3C, INTS3, CDC25B, TUBA4A, TNIP1, PLOD3, DDIT4, ATP6V0B, PLK1, MT2A, PLCB3, LRP10, POLR2I, STUB1, GNAI2, SORBS3, BLCAP, MRPL12, TUFM, STX10, PSMD2, PCBD1, TRPC4AP, CAPNS1,
MZT2B, HSPD1, MSN, AXIN1, HSD17B10, ATP5F1A, CDCA4, ATP5F1B, CIRBP, GYS1, COX8A, PAFAH1B3, USF2, CDK4, AP2M1, ARL6IP4, UQCRC1, HARS1, CLTC, TMEM115, NPLOC4, TMED10, MAPK3, MRPS7, NHP2,
CBR1, CAPN2, LOC112694756, C1QBP, NAP1L4, MGAT4B, EIF4H, TKT, ATP5MC1, WDR83OS, KIF20A, NME2, SPAG7, GPS1, TMED1, KIF2C, GADD45GIP1, ORMDL2, MRPL23, FSTL3, EVL, APH1A, TSPAN3, DGAT1, HACD3,
POLR2L, PRMT5, RPL8, MICALL1, DCTD, WASF2, PCBP1, PPP2R1A, GMPPB, GOLGA3, ATP5MC3, NDUFV2, DUS1L, COX6B1, WDR1, FPGS, ACTG1, LASP1, LAGE3, RNF220, UBE2M, PROCR, RHOA, TTPAL, FASTKD5,
PYGL, PSMD8, CCT7, HLA-B, CCT3, CLPP, MZT2A, RABAC1, SLC25A3, JTB, NDUFS8, PRKCD, SLC41A3, TCTN2, SPATA20, PGM1, CLOCK, EIF4G1, CARMIL1, YIPF5, TMSB10, LTBR, GNAS, ASF1B, F8A2,
UQCRFS1, UBC, DDB2, P4HB, PPP1CA, NDUFAF3, SMARCD2, PCDHB11, SNX17, HNRNPAB, ANKLE2, ATP5PD, NNT, THRAP3, TUBB4B, POLD4, TM9SF2, CTDSP1, GIPC1, CARS2, TECR, CCNI, PRB2, RPL11, TMOD3,
ATP5F1D, NECAB3, RPL36, WDR6, CD151, LAMB3, ESRRA, MPDU1, EDF1, SH3D19, SEMA3B, AHNAK2, POTEF, PEBP1, BACE2, MAP4, EXOC5, PER1, TGFBR2, SLC9D1, SHMT1, NEDD8, OAZ1, ESYT1, ARF1,
APEH, SYNE2, MGLL, NIPSNAP1, RPS26, ELAVL1, MAP3K2, PRDX1, RPS6KA1, HRAS, FOXC1, ASCC1, MDH1, PIP4K2B, CDCA3, P4HA2, BAG1, SRSF2, HSPE1, SIGMAR1, PHB2, PSMC3, POLA2, DDB1, PARP1,
S100A4, YIF1A, PSMB4, DIAPH1, CALR, RAB5IF, JPT1, RBM10, SSR2, MCM3, IFITM3, PEX10, EXOSC4, TMSB4X, HADHA, TWF2, TEX264, CSK, COL17A1, CD99, GSTP1, ZNF428, LDHD, ITPRID2, CLPB,
RBM23, TRIP6, LAMTOR2, NDUFB11, RPS27A, IRAK1, MRPL24, RPL18A, SOX15, CEBPA, COX5A, TMEM147, FBXW4, ACP6, KDELR1, CST3, NDUFS7, DNPH1, KLC1, HLA-C, VANGL1, ALDH3B1, TACC3, DYNC1H1, COX7C,
HLA-A, MKRN2, CDK2, TRIM28, VCP, FKBP5, IRS2, BZW1, PMF1-BGLAP, RPL30, SLIRP, ATP1A4, CERS2, MEN1, FOSL1, JAK1, NOP56, BAG3, ACO2, BIRC5, H3-3B, NME4, ERCC2, WSB2, PABPC1,
DHX30, DAG1, ARIH2, RNASEH2A, TSPO, HACD2, SLC22A5, MT1X, PPP1R14B, PSMB5, PRKCH, AFG3L2, HEATR1, IPO5, RPL29, PMPCA, IL36G, CDC37, PFKP, COX6A1, DCTN4, HSPB2, IMPDH2, BCKDK, PRMT1,
STOM, HACD1, TM9SF1, FURIN, FOXD1, USP5, RPS8, LDHA, CCT5, POGK, ILK, KBTBD11, FAM168B, ATP6V0E1, TUBG1, GRN, PARP4, NSMF, ZNF219, SUN2, TNFRSF10B, FLOT2, ANAPC5, GATD3, TBC1D5,
ECD, FAM174C, EIF4B, BLMH, IARS2, ADGRA3, NSA2, MST1R, B2M, SRPRB, RFC2, RBM42, AUP1, SRMS, RYR1, DLST, QDPR, SYPL1, VPS4A, SLC25A11, TBC1D16, GMDS, RUVBL2, RSAD1, PSME1,
HNRNPM, SLC25A46, SCARB1, RPLP0, GADD45B, AAR2, ZMYND11, CNPY2, DAZAP1, FLNA, ATF4, NOLC1, CDA, CS, RPS9, SNX11, NDUFV1, MAEA, MPZL1, PHF11, CD70, EIF5, RBM14-RBM4, LAMC2, PTBP3,
GMPPA, NDUFA1, ARMC6, PXMP2, ELL2, PPP2R5E, ALDH1A3, CAPRIN1, NME1, PTOV1, ZNF16, AATF, MAPKAPK2, ACTR1B, CHMP7, TSPAN1, SRSF9, SUPT16H, ZNF747, RIC8A, ENDOG, IRX5, PSMB6, HELZ, RPS6KB2,
DYNLRB1, EPRS1, GJB5, SZRD1, ADIPOR2, PRCC, RALB, RPL27A, TENT5A, MRPL3, TBC1D1, ST6GALNAC4, S100A9, CDPF1, STAT6, HLA-G, MNMIP1, PIK3R4, SRSF6, SEMA4D, CUEDC2, RUSC1, MAPKAP1, IFITM2, PSMD9,
CDC123, FAU, CH25H, ALDH18A1, CNOT9, CREG1, SMG5, SERPINB6, PDF, KIF1B, CLTB, TXNDC5, HNRNPF, ATP5PO, LGALS3BP, TOMM22, PTGES, PTDSS2, ATP6V1G1, ACY1, PLEC, NCAPG2, PITRM1, CASC3
